HNF4A KO MOUSE GSE3126 CREEDSID GENE 195 DOWN
Mus musculus (genes given as human orthologs), ChEA3 benchmark signatures

Content: genes that go down after a single transcription factor is knocked out, knocked down or overexpressed (GEO study)

Genes (290):
A2M AADAC ABCB11 ACAA2 ACAD11 ACADM ACADVL ACAT1 ACOX1 ACOX2 ACSL1 ACSL5 ACSM1 ACVR2B ADH1A ADH5 AGMAT AGPAT2 AGT AGXT AHCY AHSG ALDH1L1 ALDH6A1 ALDH8A1
ALDOB AMACR ANGPTL3 APCS APOA1 APOA2 APOA5 APOB APOC1 APOC2 APOC3 APOC4 APOE APOH APOM AQP8 ARG1 ASGR1 ASGR2 ASL ASS1 ATF5 AVIL AZGP1 B2M
BDH1 BHMT BHMT2 BNIP3 C2 C3 C4B C8A C8B C8G CAT CCDC13 CCS CD302 CD9 CDH1 CDKN1C CDO1 CEBPA CFH CFI CHCHD10 CHDH CIART CIDEB
CLDN1 CLU COL18A1 CP CPN2 CPS1 CREB3L3 CRP CSAD CTH CTSL CYB5A CYP2E1 CYP8B1 DBI DDT DECR2 DGAT2 DMGDH ECH1 ECHDC3 ECHS1 EHHADH ELOVL2 EPHX2
ETFA ETFB F10 F11 F12 F13B F2 F5 F9 FABP1 FABP5 FADS2 FAH FBP1 FDX1 FETUB FGA FGB FGG FGL1 FMO1 FN1 FTCD FTH1 G6PC1
GALK1 GAMT GC GFRA3 GJB1 GLDC GLUL GNMT GOT2 GPD1 GPLD1 GRB10 GRHPR GSN GSTA3 GSTM1 GSTT1 GSTZ1 GULOP GYS2 H6PD HAAO HACL1 HADH HADHA
HADHB HAMP HAO1 HAO2 HERPUD1 HGFAC HMGCS1 HMGCS2 HOXD11 HP HPD HPN HPX HRG HSD11B1 HSD17B11 HSD17B13 HSD17B2 HSD3B1 HSD3B7 IGFBP1 IGFBP2 IGFBP4 IL5 INSIG1
ITIH1 ITIH3 ITIH4 KLKB1 KNG1 KRT18 KYAT3 LBP LCAT LCN8 LEAP2 LGALS9 LIPC LPIN1 LPL LRG1 MAOB MAT1A MBL2 MCFD2 MGST1 MPC1 MST1 MTARC1 MTARC2
MYBPC3 NDRG2 NIPSNAP1 OTC P2RX2 P4HB PCYT2 PEMT PF4 PGRMC1 PHYH PLA1A PLA2G12B PLG PLPP3 PON1 POR PPARA PPBP PPP1R3B PRDX1 PROC PRODH2 PROZ PYGL
PZP QDPR QPRT RBBP7 RBP1 RBP2 RBP4 REEP6 RGN RIDA RNF128 RPUSD3 SAR1B SCP2 SEC14L2 SELENBP1 SELENOP SEPHS2 SERINC3 SERPINA10 SERPINA11 SERPINC1 SERPINF1 SERPING1 SH3PXD2B
SLC10A1 SLC25A13 SLC25A47 SLC27A2 SLC27A5 SLC2A2 SLC37A4 SLC38A3 SLC38A4 SLC39A5 SLC6A13 SORD SPP2 STARD10 SUCLG1 SULT1A1 TECR TFF3 TFR2 TM7SF2 TMBIM6 TMEM150A TMEM176B TMEM205 TMEM52
TMPRSS6 TST TTC36 TTPA TTR TUBB1 UBC UGT1A10 UOX UPB1 URAHP VKORC1 VNN3P VTN ZYG11B
